Organism: Rattus norvegicus
Source: Enrichr library DrugMatrix
Set type: genes differentially expressed in rat or human cells and tissues after a compound
Resource: https://ntp.niehs.nih.gov/drugmatrix/

Up-regulated or higher (281):
Xylb, Myd88, Zfp36l1, Slc7a12, Pbld1, Hrg, Cyp3a18, Mat2b, Upb1, Cp, Tst, Fetub, Haao, Rbbp7, Ndufa3, Pigu, Polg2, Foxn3, Eif3h, Ube2g2, Plau, Cox14, Jtb, Spon2, Rps10,
Ube2b, Akr1a1, Rnaset2, Adora1, Kcna2, Pgcka1, Rai14, Pcsk6, LOC679725, S100b, Fbxo9, Cpt1a, Pcsk7, Esd, Psmc1, Smpdl3a, Ugt2b15, Ang, Nme2, Rpl32, Psmd13, Top2b, Trappc6a, Sh2b1, Cyp3a23-3a1,
Stat3, As3mt, Cd63, Slc17a5, Ca3, Rbm25l1, Rnls, Ephx1, Hspa8, Snrpel1, Pld2, RGD1561181, Mtarc2, Desi2, Cisd1, Fkbp11, Pccb, Slc37a4, Fcgrt, Ap2m1, Glyatl2, Katnbl1, Bri3, Sars1, Pacc1,
Ndufs2, Fkbp1a, Capn9, RGD1564906, Kmt2b, Gorasp1, Enpp2, Dhrs1, Prpsap2, Mrps5, Cfi, Ypel3, Ptpn7, Sult1e1, Wdr12, Sds, Mgat3, Sdc2, Isg20l1, Ddx24, Tnfrsf11b, Wbp1l, Psma4, Asic3, P2rx2,
Nedd8, Amacr, Trnt1, Anapc2, Ndufb5, Npm1, Papss1, Shmt2, Olig1, C18h18orf32, Chst10, Fabp1, Ppm1f, Lrpprc, Alb, Cpb2, Cdv3l1, Gpat4, Foxa3, Sar1b, Akr7a3, Ung, Adra2b, Pcmtd2, Cpn1,
Isca2, Rcl1, Pabir1, UGT1A6, Hacl1, Dnajc3, Fh, Dapk1, Usp2, Serpina10, Capn15, ARD1, Ywhag, Cmc1, Vps33b, Cmbl, Rps17, Adra1b, Arhgef12, Slpi, Acp3, Polr2i, Icam1, Numb, Gatad2b,
Eef1b2, Txnip, Cyb5a, Sod1, Prkd3, Serping1, Arhgap8, Fmo1, Col18a1, Xirp1, Ghdc, Nit1, Osbpl9, Nupr1, Bach1, Bola1, Nptxr, Rnd2, Mcee, Hmga2, Tmem176a, Txn1, Arg1, RGD1565889, Ccr5,
Fabp7, Naxe, Aox1, Ndufb7, Luc7l2, Pgap6, Acsl4, Nrbp2, Naxd, Mrnip, Sstr2, C5h1orf50, Nipsnap1, Asgr1, Gsta2, Ibsp, Pgam1, Grhpr, Furin, Nme3, Rpl39, Gda, Faap24, Pkd2, C8b,
Cyp2e1, Klkb1, Gstp1, Glod5, Retreg1, Rpl6, Fgb, Rpl23, Gpha2, Itih3, Map2k5, Perp, Ndufb8, Sert1, Tpsb2, Tln2, Cideb, Baat, Vps51, Ppp4r3a, Lsr, Mag, Jade1, Dusp2, Vdr,
Echs1, Cdc45, Rrp7a, Smad5, Slc25a30, Tnfsf12, Ftcd, Zeb1, Cd302, Sms, Hsd17b2, Slc14a2, Sparc, Cyp2c6, Cops9, C9, Nradd, Flna, Mat1a, Psme1, B3gnt7, Ubqln4, Sec31a, Dpys, Chrna1,
Banf1, C3, Pon1, Slk, Ubl4a, Asgr2, Spp2, Ctsl, Psmb3, Orm1, Setd1a, Leng9, Decr1, Ccng1, Apoe, Nab1, Tpt1, Nsa2, Pip5k1c, Anp32a, Uox, F5, Tnf, Stmp1, Acaa2,
Gdf15, Psmc4, Exosc4, Rpl18, Rps3a, SULT1C1

Down-regulated or lower (319):
Rarres2, Acadvl, Lhpp, Nrep, Rack1, Acsl1, Sccpdh, Tmem97, Cbs, HSD3B, Chkb, LOC302085, Cyp1a2, Rdh11, Pck1, Itih4, Acss2, Bmal1, RGD1565157, Vdac2, Pdia3, Pitpnb, Pgk1, Acadm, Hspa5,
Cyp51, Cxxc5, Pgrmc2, Sephs2, Hmgcs1, Sypl1, RT1-Da, Arap1, Snw1, Cycs, Prlr, Pemt, Dhtkd1, Tyrobp, Mpc1, Hadh, Swi5, Adipor2, Txndc12, Nr1h4, Cdc50a, C5l1, Tuba1b, Nsdhl, Gnmt,
Mrfap1, Gbe1, Hmgn1, Dexi, Vtn, Hspb8, Slc6a13, Arhgef19, Tm4sf4, Tsku, Plaat3, Kynu, Pah, Mrps33, Gdi2, Cth, Slc25a25, Tprg1l, G3bp2, Fbp1, Ppp1r3c, Pmpca, Hspg2, Ssr2, Timm10,
Ubqln1, Sqor, Serpind1, Cyp2c22, Cyp2a2, Usp18, Mpnd, Serp1, Sdhd, Hspe1, Slc16a1, Nr1h3, LOC498277, Acox1, Rpsa, Nubp1, Pon2, Secisbp2l, Lman1, Acox2, Ndufa5, Cpq, Dnpep, Shfl, Lcat,
Osgin1, Ei24, Rpl12, Mrpl16, Atp5mc3, Gamt, Clpx, Atp5mc1, Tspan12, Uso1, Tfrc, Rcbtb2, Hacd2, Apoa1, Srsf5, Mrpl15, Cib1, Comt, Apcs, Stmn1, Gjb1, Depp1, Tmed7, Pebp1, Uqcrc2,
Fads2, Otc, Rps20, Scarb1, Psmb9, Babam2, Apoa5, Rnase4, Ddc, Fasn, Psma1, Yipf1, Phb2, Tmem14c, Mtch2, Adtrp, Rbp1, Tmed2, Tsc22d1, Atp5f1d, Mvk, Ube2l6, Vps25, Gck, Ubl3,
C4bpa, Plg, Selenop, Me1, Akr1c14, Hsd3b7, Mgst1, Chmp5, Hal, Nt5e, Lamp2, Scp2, Serf2, Id2, Txndc15, Tent2, Sec11a, Dmgdh, Psma5, Abcc2, LOC120101643, Hsd17b6, Pmvk, Samm50, Irf2bpl,
Gtf2b, Dynlt3, Napa, Ssx2ip, Pgrmc1, Gstt3, Cept1, Nlgn2, Timm8a1, Pnrc1, Fth1, Sult2a1, Idi1, Copz1, Pet100, Fads1, Cox7b, Mvd, Myh9, Helz2, Cib2, Ccl6, Cd74, Akr1d1, Ctsf,
Timm23, Acly, Csad, C1qa, Dio1, Pigr, Cd1d1, Atp5mc2, Mal2, Gclc, Btg2, Cxcl1, Ssr3, G6pc1, Gc, Retsat, Hoga1, Pttg1ip, Eif5, Tagln2, Crot, Slc38a3, Lypla1, Tars1, Carhsp1,
Smim7, Insig2, Serpina3c, Sdhb, Tmem205, Glul, Avpr1a, Hp, Atp5f1c, Tcp1, Oaf, Fdft1, Adi1, Selenof, Fah, Tspan31, Mrps7, Vdac3, Csrp1, Nit2, Ehhadh, Agpat2, Sigmar1, Rpp14, Msmo1,
Ppa1, Atp5po, P4hb, Selenow, Aldh3a2, Vkorc1, Ninj1, Stac3, Abi1, Gsta3, Mrps23, Abhd14b, Tmbim6, Maob, Prph, Mdh2, Slc25a10, Cmpk1, Mtarc1, Oas1k, Slco1a1, Prodh2, Ldhal1, Adamts1, Prdx4,
Acads, Pecr, Mbl1, Rpl10a, Suclg1, Ldha, Dstn, Abhd8, Plk2, Eci3, Ier2, Hnrnpm, Apoc1, A2m, Tsen34, Sc5d, Cdc42, Iah1, Laptm4b, Cxcl12, Chka, Fcna, Adh1c, Ankrd13c, Acsl3,
Nfe2l2, Ebp, Cox5a, Phlda3, Ahcy, Srd5a1, Plbd2, Aadac, Crem, Vegfa, Gckr, Enpp3, C1qc, Adora3, Ctsc, S100a16, Cope, Tubb4b, Pnp

Gene list: Nimesulide-30 mg/kg in Corn Oil-Rat-Liver-5d
